CPC009 VCAP 6H-BRD-K64314806-10.0
Homo sapiens, Enrichr library LINCS L1000 Chem Pert

Set type: genes differentially expressed after treatment with a drug or compound
Resource: https://clue.io/

Up-regulated or higher (20):
HCG4, DENR, HEMK1, C5, BRD4, CASP6, NIBAN1, CTNND1, BCLAF1, CALHM2, WASHC3, GRIK1, CIB2, PHGDH, ENTREP3, CDK5RAP3, CAST, ABR, ACTB, NALF2

Down-regulated or lower (19):
- ACAA2 (acetyl-CoA acyltransferase 2)
- ADRA1A (adrenoceptor alpha 1A)
- APMAP (adipocyte plasma membrane associated protein)
- BICD2 (BICD cargo adaptor 2)
- CAD (carbamoyl-phosphate synthetase 2, aspartate transcarbamylase, and dihydroorotase)
- CDC14B (cell division cycle 14B)
- COPZ1 (coat protein complex I subunit zeta 1)
- COQ6 (coenzyme Q6, monooxygenase)
- DLEC1 (DLEC1 cilia and flagella associated protein)
- IGF2R (insulin like growth factor 2 receptor)
- IGFALS (insulin like growth factor binding protein acid labile subunit)
- IL16 (interleukin 16)
- KDM4A (lysine demethylase 4A)
- LDLR (low density lipoprotein receptor)
- NTRK2 (neurotrophic receptor tyrosine kinase 2)
- OR2W1 (olfactory receptor family 2 subfamily W member 1)
- PODNL1 (podocan like 1)
- SHTN1 (shootin 1)
- TM4SF1 (transmembrane 4 L six family member 1)
